# GSE131649 2 V 7 HEMIN HUMAN

Organism: Homo sapiens
Source: Enrichr library RummaGEO DrugPerturbations 2025
Set type: genes differentially expressed after treatment with a drug or compound
Resource: https://rummageo.com/

Up-regulated or higher (322):
ABCB1, ABCC1, ADAMTS3, ADAMTS6, AKIRIN2, AKR1C1, AKR1C2, ALKBH6, ALKBH8, AMMECR1, ANGPT1, ANK3, ANKRD34A, AQP10, AREG, ARHGAP42, ARID5B, ARMC5, ARPP19, ARRDC3, ARRDC4, ASCC3, ASPH, ATAD3B, ATP6V1B2,
BACH2, BCAR3, BCL11B, BCS1L, C19orf84, C1orf216, C2orf78, C6orf89, CALB1, CASC3, CASS4, CCDC137, CCDC174, CCDC78, CCT8L2, CD2AP, CDC14A, CDC27, CDC42BPA, CENPL, CERT1, CHORDC1, CLCN3, CLCN4, CLDND2,
CLTC, CNKSR3, COX20, CPEB4, CSRNP1, CSTF3, CTSL, CUL5, CWC22, CXCL8, CXCR6, DAAM1, DAB2, DCAF15, DCP1A, DDX39B, DDX6, DNAAF3, DNAJB4, DNAJC11, DNAJC13, DNAJC6, DOHH, DUSP16, DUSP8,
ECPAS, EIF5B, ELL, ELL2, EPC1, ERMAP, FAM13B, FASTK, FBXO28, FBXO30, FCSK, FOXO3, FTH1, GCFC2, GCLC, GCLM, GCNT2, GFM1, GLS2, GPATCH4, GPC1, GPR55, GRAMD2A, GUF1, GXYLT1,
H1-4, HAPSTR1, HBA1, HBA2, HBZ, HDAC4, HDIP1, HEATR1, HFE, HIPK2, HMGCS1, HMOX1, HNRNPM, HNRNPU, HOXB1, HPSE2, HSFX1, IDE, IFT56, IGHMBP2, IKBKG, IL15, IL1R1, INTS2, INTS6,
ITCH, JMJD1C, JUN, KATNAL1, KBTBD8, KCNS1, KCTD9, KIF21A, KITLG, KLF10, KLF6, KLHDC10, KLRC4, KRABD3, KRR1, KRT10, LAMC1, LCOR, LIN28B, LINS1, LMBR1, LPIN1, LRP12, LZTR1, MACC1,
MAFG, MAML2, MAP4K5, MAPRE3, MBD1, MBNL1, MCM5, MIER1, MLLT11, MPHOSPH6, MTG1, MTMR9, MYL5, NCAM2, NCKAP1, NEDD4L, NFKB1, NFXL1, NKG7, NLN, NOCT, NOL12, NOL6, NOL9, NPC1,
NPRL3, NQO1, NR2F2, NR6A1, NSRP1, NT5DC4, NUMBL, OR10Z1, OSBPL3, OSGIN1, OTUD7B, PAPSS2, PARD6B, PCDHB16, PDLIM5, PELI1, PELP1, PFAS, PGR, PHF14, PHLDA1, PHTF1, PHTF2, PIGQ, POF1B,
POMK, POU2F1, PPP1R15A, PPP1R27, PPP2R2A, PRPF39, PSMD1, PSMD11, PSMD12, PTBP1, PTCD2, PTPRN, PUM3, PUS1, QTRT1, RAB11FIP1, RAB18, RAB30, RAB5A, RAB7B, RAB8B, RAD52, RB1CC1, RBM14-RBM4, RBM48,
RCHY1, RFFL, RNASEH1, RNASEL, RNF43, RO60, RPAP1, RRN3, RRP12, RRP15, RSRC2, RTEL1, SAMD4A, SCGB2B2, SELENOI, SERPINE1, SGK1, SGSH, SHROOM1, SLC20A2, SLC25A25, SLC25A45, SLC49A3, SLC7A11, SLC9A2,
SMAD2, SMC6, SOX6, SPATS2L, SPMIP3, SPTA1, SPTB, SQSTM1, SRXN1, SSMEM1, STX1B, SYNCRIP, SYT12, TAOK3, TBK1, TEX22, TFE3, TFPI, TGFBR3, THAP9, TLK1, TLR6, TMEM200B, TMEM245, TMTC3,
TNFRSF9, TP53TG3F, TRA2A, TRIB1, TRIM41, TRMT1L, TRMU, TRPS1, TSC22D2, TXNIP, TXNRD1, UBE2H, UBE3A, UBE4B, UBL4A, UBR3, UBXN11, UNKL, USP12, USP25, USP4, USP47, USP7, UTP20, VARS1,
VGF, VMP1, WDR43, WEE1, YWHAG, ZAR1L, ZBED8L, ZBTB10, ZC3H4, ZFAND5, ZFPM2, ZKSCAN3, ZNF254, ZNF451, ZNF469, ZNF580, ZNF746, ZNF749, ZNF764, ZNF888, ZSCAN26, ZSCAN9

Down-regulated or lower (745):
ABCA12, ABCA4, ABCC10, ABI2, ABL1, ABLIM3, ABTB1, ACACB, ACAD10, ACADSB, ACAP2, ACD, ACKR1, ACP5, ACSF2, ACSF3, ACSL1, ACTN1, ACVRL1, ADCY8, ADGRA2, ADSS1, AEBP1, AGAP1, AHCYL2,
AIF1L, AIG1, AJUBA, AKAP5, ALDH2, ALG2, ALOX5, ALPK1, AMIGO1, AMIGO2, AMOTL1, ANKRD33, ANKS6, ANPEP, ANXA3, ANXA6, AP1S2, AP2A2, APBA2, APOL3, ARF3, ARFGAP3, ARHGAP4, ARHGEF16, ARHGEF2,
ARHGEF6, ARID3A, ARL11, ARMCX2, ASAH1, ASB15, ASIC1, ASPNAT, ASRGL1, ATP13A2, ATP2A2, ATP2A3, ATP2B4, AURKC, BBS2, BCAS1, BCAS3, BCL2L11, BCR, BLOC1S3, BMF, BRCA1, BRD3, BTBD2, BTBD9,
C10orf105, C11orf21, C11orf24, C1D, C22orf23, C2CD2L, C3, C5, CA12, CABLES1, CABLES2, CACFD1, CALR, CALU, CAMKK2, CAMSAP3, CANX, CARD11, CAVIN1, CBFA2T3, CBX2, CBX4, CBX8, CC2D2A, CCDC116,
CCDC163, CCDC85A, CCDC85C, CCDC92, CCDC9B, CCPG1, CD164, CD209, CD24, CD276, CD300A, CD300LD, CD33, CD69, CD82, CD96, CD99, CDCP1, CDHR2, CDK2AP2, CDNF, CDT1, CEACAM21, CEP164, CEP78,
CERCAM, CERK, CFH, CFI, CHFR, CHST12, CIDEC, CIZ1, CLCNKB, CLDN7, CLIP2, CLPTM1L, CLSTN1, CLTCL1, CNN2, CNPY3, COL15A1, COL18A1, COL6A3, COPA, COPG1, COQ10A, CORO1B, CORO7-PAM16, CPNE2,
CPXM1, CPZ, CRAT, CRELD2, CSNK2A2, CTDSP2, CTNNA1, CTPS2, CTSS, CXCL11, CYFIP1, CYFIP2, CYP11A1, CYP2R1, CYP4V2, CYRIA, DAPK2, DBN1, DBNDD1, DBNDD2, DCLRE1C, DEF6, DEGS2, DERL3, DEUP1,
DGLUCY, DHTKD1, DIPK1B, DIRAS3, DLG1, DLX1, DMTN, DNAH1, DNAJB11, DNAJB2, DNAJC10, DNAJC18, DNAJC3, DNM1, DNMT3A, DOCK2, DOCK6, DOCK8, DOK4, DPY19L4, DTWD2, DTX2, DYM, DYRK3, EDEM1,
EEF1A2, EEIG1, EFHD1, EGFL6, EHBP1, EMID1, EMP2, ENTPD3, EPB41, EPX, ERAP1, ERBB3, ERGIC1, ERO1B, ESPN, ETS1, EVC, EXOC3L2, EXOC6B, F2R, F8, FAM117A, FAM171A2, FAM3C, FAM78A,
FBXL16, FBXO2, FBXO44, FCGR2A, FCGR2B, FCHSD2, FICD, FKBP2, FKBP9, FMNL1, FMNL3, FNDC3B, FOXH1, FOXO6, FOXP4, FPR3, FSCN1, FZD4, G3BP2, GAA, GAL3ST1, GALC, GALM, GALNS, GALNT10,
GALNT6, GAREM2, GATA5, GBGT1, GDF11, GDPD3, GHDC, GIPC3, GIT1, GLCE, GLIS2, GM2A, GMPPB, GMPR, GNAO1, GNS, GPD1L, GPR153, GPR160, GPR174, GPR68, GPR85, GPSM1, GPSM3, GRAMD1A,
GRIK5, GRINA, GRN, GSN, GTF2IRD1, GYG2, GYS1, GZMH, H6PD, HABP4, HERC3, HERPUD1, HID1, HIP1, HIVEP3, HLA-F, HM13, HNRNPC, HOMER3, HOMEZ, HOXC12, HSD17B4, HSP90B1, HSPA5, HSPA6,
HVCN1, HYOU1, IARS1, ICAM1, ID1, IDH3G, IFNAR2, IFT140, IGFBP4, IKBKE, IL16, IL18R1, IL18RAP, IL1R2, INF2, INPP5D, INPP5J, INSRR, IQCE, IRAK4, IRF1, IRF2BPL, ISYNA1, ITGAM, ITIH5,
ITPKA, KANK3, KCNAB2, KCNG1, KCNH2, KCNJ11, KCNN1, KDELR1, KDELR2, KDELR3, KHNYN, KIFC3, KIT, KLF13, KLF16, KLHDC7B, KLHL22, KLHL36, KLHL42, KLHL6, KREMEN1, KREMEN2, KRT73, LAMP2, LAMP3,
LAPTM5, LARGE2, LCN2, LCP2, LDLRAD3, LGALS12, LGALS3BP, LILRA2, LINGO1, LITAF, LMAN1, LPAR5, LPCAT1, LPCAT2, LRFN1, LRRC25, LRRC32, LRRC61, LRRCC1, LYPD4, MAGT1, MAN1A2, MAN2B2, MANBA, MANF,
MAP4K2, MAPT, MARK4, MATK, MBTD1, MCAM, MCFD2, MECP2, MEGF6, MEIS3, MESD, MFGE8, MIB2, MICALL1, MKNK2, MLEC, MMP1, MMP11, MMP17, MOB3C, MOGAT3, MPRIP, MRAS, MS4A2, MS4A3,
MSTO1, MTMR4, MXD4, MYADM, MYB, MYH15, MYO16, MYO1D, MYO1E, MYO1F, MYO1G, MYOM2, N4BP3, NAA11, NAV1, NAV2, NCKAP1L, NDST1, NDST2, NEBL, NECTIN2, NEK3, NEUROD2, NHERF1, NIBAN2,
NKD2, NNT, NOMO1, NPAS1, NPTXR, NTRK1, NUCB1, NUCB2, NUPR1, NUS1, NXPH4, NYNRIN, OAF, ODF2, OOSP2, OPRL1, OPTN, ORAI2, OS9, OSBPL5, P2RX1, P2RX4, P2RX7, P2RY8, P3H3,
P4HA2, P4HB, PABPC1, PACS2, PACSIN1, PAGE4, PALM, PANX2, PAQR7, PARP14, PATZ1, PAX6, PCBP4, PCDH1, PCK1, PCSK9, PCYOX1, PDIA3, PDIA4, PDIA6, PECR, PEDS1-UBE2V1, PGM3, PGPEP1, PHC1,
PHETA1, PIK3AP1, PIK3C2B, PIK3CG, PIK3R2, PINK1, PITPNC1, PITPNM1, PLA2G15, PLAT, PLAU, PLCB2, PLCG2, PLEKHA2, PLP2, PLPPR3, PLXNA1, PLXNA2, PLXND1, PMP22, PNKD, PNMA6A, PPARA, PPIB, PPIC,
PPIP5K1, PPP1R16B, PPP1R26, PPP1R9B, PPP3CA, PPP4R4, PREX1, PRKCSH, PRKCZ, PRSS16, PRTN3, PSD4, PSMB8, PSMF1, PSTPIP2, PTGDS, PTGFRN, PTGS1, PTK7, PTPRB, PTPRF, PTPRS, PVR, PYGB, PYGL,
QSOX2, RAB26, RAB3B, RAB4A, RABAC1, RAC2, RAD9A, RASAL3, RASGRP4, RASSF3, RASSF4, RBCK1, RBM12, RBMXL1, RCAN1, RCOR2, RFX2, RGS14, RIMS3, RLBP1, RNASET2, RPS6KA5, RRAS, RTKN2, RTN4RL1,
RTN4RL2, RWDD2A, SACK1D, SAP30L, SBF1, SDC1, SDC3, SDF2L1, SEC14L2, SEC24D, SEC61A1, SEL1L, SELENON, SELPLG, SEMA4F, SEMA6B, SEMA7A, SEPTIN5, SEPTIN8, SERPINB9, SERPINC1, SERPINH1, SETX, SEZ6L2, SFXN3,
SGK3, SH2D2A, SH3BGRL, SH3BP1, SH3PXD2A, SH3TC1, SHFL, SIGLEC6, SIN3A, SIPA1L2, SKI, SLC12A7, SLC12A9, SLC18A2, SLC22A15, SLC24A1, SLC25A29, SLC25A43, SLC33A1, SLC35E1, SLC38A10, SLC38A12, SLC39A11, SLC39A14, SLC45A4,
SLC46A1, SLC4A1, SLC67A2, SLC68A1, SLC6A19, SLTM, SMAD7, SMIM38, SND1, SNN, SNX30, SNX33, SORBS3, SOX12, SOX18, SPATA22, SPATA6, SPCS3, SPMIP4, SPRR2D, SRD5A1, SRRM3, SSC4D, SSR1, ST3GAL1,
ST6GALNAC4, ST8SIA6, STARD4, STAT1, STAT2, STEAP3, STIM1, STIMATE, STING1, STK17A, STT3A, STXBP1, SUFU, SYNE3, SYNGR1, SYNJ2BP, SYT3, SYVN1, TACC1, TAPBP, TBC1D1, TBC1D2, TBC1D2B, TBC1D8, TBXA2R,
TCF7, TCN1, TECPR2, TFEB, TFRC, TGFB1, TGM2, TGOLN2, THRA, TIPE1, TJP3, TLCD2, TLE2, TLN2, TLR2, TM6SF1, TMC6, TMCC2, TMED10, TMED7, TMED7-TICAM2, TMEM120B, TMEM125, TMEM127, TMEM25,
TMEM263, TMEM38A, TMEM50B, TMEM54, TNFRSF10B, TNFRSF1B, TNFRSF8, TOP1MT, TOP6BL, TP73, TPM1, TPRG1L, TPST2, TRABD, TRAM1, TRANK1, TRAPPC9, TRIM25, TRIM44, TRIM5, TRIM62, TRIM67, TRPV6, TSKU, TSPAN18,
TTC17, TTC3, TTYH2, TTYH3, TUBB4A, TYROBP, UBA7, UBE2L6, UBXN10, UGDH, UGGT2, UNC119, UNC5B, USB1, USH1G, USO1, VANGL2, VCX3A, VEGFB, VGLL4, VKORC1L1, VSIR, VSTM4, VSX1, VWA1,
WAS, WDR11, WIPI1, WSCD2, XG, ZCCHC24, ZFAND3, ZFP90, ZFP92, ZNF251, ZNF367, ZNF395, ZNF595, ZNF641, ZNF648, ZNF664, ZNF70, ZNF75D, ZNF862, ZNF865

Study: GSE131649
